CPC020 MCF7 24H-danazol-10.0
Homo sapiens, Enrichr library LINCS L1000 Chem Pert

Set type: genes differentially expressed after treatment with a drug or compound
Resource: https://clue.io/

Up-regulated or higher (12):
- TMCO1 (transmembrane and coiled-coil domains 1)
- KCNK5 (potassium two pore domain channel subfamily K member 5)
- AGPAT5 (1-acylglycerol-3-phosphate O-acyltransferase 5)
- PRY (PTPN13 like Y-linked)
- ATP6V0E1 (ATPase H+ transporting V0 subunit e1)
- ABI2 (abl interactor 2)
- ZNF821 (zinc finger protein 821)
- MEAK7 (MTOR associated protein MEAK7)
- CEBPZ (CCAAT enhancer binding protein zeta)
- DOCK9 (dedicator of cytokinesis 9)
- CAPRIN1 (cell cycle associated protein 1)
- CNOT8 (CCR4-NOT transcription complex subunit 8)

Down-regulated or lower (6):
DNAJC9, CLTA, FKBP4, NFX1, CLN5, CIZ1
